# CPC004 HCC515 6H-ro 31-8220 mesylate-10.0

Organism: Homo sapiens
Source: Enrichr library LINCS L1000 Chem Pert
Set type: genes differentially expressed after treatment with a drug or compound
Resource: https://clue.io/

Up-regulated or higher (68):
- EPS8L2 (EPS8 signaling adaptor L2)
- KCTD7 (potassium channel tetramerization domain containing 7)
- PPP2R5A (protein phosphatase 2 regulatory subunit B'alpha)
- IGF2R (insulin like growth factor 2 receptor)
- CDH6 (cadherin 6)
- FGFR4 (fibroblast growth factor receptor 4)
- ADARB1 (adenosine deaminase RNA specific B1)
- DOCK2 (dedicator of cytokinesis 2)
- CIB2 (calcium and integrin binding family member 2)
- TAFAZZIN (tafazzin, phospholipid-lysophospholipid transacylase)
- NSUN6 (NOP2/Sun RNA methyltransferase 6)
- ANXA2P1 (annexin A2 pseudogene 1)
- CCL18 (C-C motif chemokine ligand 18)
- ITGB4 (integrin subunit beta 4)
- ADAM17 (ADAM metallopeptidase domain 17)
- KAZN (kazrin, periplakin interacting protein)
- TANK (TRAF family member associated NFKB activator)
- PSMD10 (proteasome 26S subunit, non-ATPase 10)
- EDA (ectodysplasin A)
- ACSF2 (acyl-CoA synthetase family member 2)
- UTP14A (UTP14A small subunit processome component)
- BBIP1 (BBSome interacting protein 1)
- PROM1 (prominin 1)
- NEU2 (neuraminidase 2)
- ACAD8 (acyl-CoA dehydrogenase family member 8)
- CLEC1B (C-type lectin domain family 1 member B)
- APOE (apolipoprotein E)
- ANXA2P2 (annexin A2 pseudogene 2)
- TBC1D1 (TBC1 domain family member 1)
- CCND2 (cyclin D2)
- CELSR3 (cadherin EGF LAG seven-pass G-type receptor 3)
- APP (amyloid beta precursor protein)
- IGFALS (insulin like growth factor binding protein acid labile subunit)
- AKAP6 (A-kinase anchoring protein 6)
- DBP (D-box binding PAR bZIP transcription factor)
- IDH3G (isocitrate dehydrogenase (NAD(+)) 3 non-catalytic subunit gamma)
- INF2 (inverted formin 2)
- CYP1A2 (cytochrome P450 family 1 subfamily A member 2)
- FRS2 (fibroblast growth factor receptor substrate 2)
- ATXN2L (ataxin 2 like)
- PSORS1C2 (psoriasis susceptibility 1 candidate 2)
- DOCK6 (dedicator of cytokinesis 6)
- COL4A3 (collagen type IV alpha 3 chain)
- CACNG4 (calcium voltage-gated channel auxiliary subunit gamma 4)
- EID1 (EP300 interacting inhibitor of differentiation 1)
- ELP4 (elongator acetyltransferase complex subunit 4)
- PPP2R5D (protein phosphatase 2 regulatory subunit B'delta)
- ALDOA (aldolase, fructose-bisphosphate A)
- AKAP13 (A-kinase anchoring protein 13)
- KBTBD11 (kelch repeat and BTB domain containing 11)
- ITCH (itchy E3 ubiquitin protein ligase)
- BAG3 (BAG cochaperone 3)
- AP2B1 (adaptor related protein complex 2 subunit beta 1)
- CD52 (CD52 molecule)
- KIAA0509
- RIPOR1 (RHO family interacting cell polarization regulator 1)
- ALOX5AP (arachidonate 5-lipoxygenase activating protein)
- ATP6V0E1 (ATPase H+ transporting V0 subunit e1)
- ALDH9A1 (aldehyde dehydrogenase 9 family member A1)
- OSBPL7 (oxysterol binding protein like 7)
- TCF12 (transcription factor 12)
- C2CD2L (C2CD2 like)
- IGHM (immunoglobulin heavy constant mu)
- P2RY2 (purinergic receptor P2Y2)
- ASS1 (argininosuccinate synthase 1)
- KIF18B (kinesin family member 18B)
- CROCCP3 (CROCC pseudogene 3)
- ARHGAP11A (Rho GTPase activating protein 11A)

Down-regulated or lower (278):
PRELP, LINC00597, ABCD2, ADCK2, DLEU1, ERGIC3, GLRX, NNT, GK, GYPA, AOAH, CRIM1, PPP1R14B, SLC22A1, HROB, ABCA5, FAM13A, ADAM11, CD48, BRAP, USP1, DMD, C11orf24, ARL4D, GOSR2,
ARMC9, CSH1, GNA12, CCT6A, AURKA, ANKRD10, DOK5, CLINT1, ANXA4, CCNL1, EML3, HDGFL3, BARX1, CHI3L1, ATXN7L1, FDFT1, ALDOB, HGD, AMBN, JPT2, CYTH1, CSF3, B3GALNT1, GUCA1A, ARG2,
RAD51C, DAPP1, CKB, HEG1, DENND1C, PHKB, BLTP2, GABRB2, GNAS, CCR9, TOMM70, TP53BP1, GGA2, RPN1, KIF14, FOXC2, ATP5F1C, BNIP3L, DAGLA, GJB1, HMG20B, HLF, HNRNPU, CTRB2, ADCY10,
CPS1, AP2S1, DAXX, DNALI1, DCN, ATP6V0A1, FKBP8, HLTF, ADAMTSL4, CENPF, ABLIM1, DPYSL3, CSTF1, HSPH1, BMS1, CREBBP, CPSF1, DAP, CTRL, ICAM1, RALA, GAGE1, PYCR1, ASMTL-AS1, PSME2,
PSIP1, CAPRIN1, LPGAT1, SLC52A1, CYLD, GRAMD1C, ADAMTS7, ATP2B4, SH3BP5, ABCA6, AQP3, BMAL2, SLC3A2, DAAM1, HBS1L, CEP135, FKBP4, PCM1, HDAC6, PLAAT1, CA4, AUP1, AMDHD2, DHX34, FAIM,
DOC2B, RAB3GAP1, CFLAR, ADAMTS1, WASHC5, FTCD, HOXA2, ZNHIT2, CDH15, AQP4, CD180, ALX3, CAMK1G, COPS7A, LIPA, GARRE1, CASP10, DCAF8, ANGPTL2, AMACR, CCN2, BBS9, CYP27B1, ADH5, EGFR,
HCN2, ABCA1, AKAP13, GNAI3, RAC2, CYP3A43, FOXH1, CBR3, GLUL, DNAL4, GOLGA2, DEGS1, CALCA, CASP3, ELK4, DCLK2, ZNF783, AIPL1, CSTF2, HEBP1, PTCH2, HOXD10, SPR, ZNF586, DHPS,
H4C5, DEPDC5, APLP2, CYP7B1, PPIC, AP1S1, AQP1, CPT2, FLAD1, DCAF7, AKT3, IGHM, FZD8, BTG3, DMAC2L, APOO, FBXW12, BSPRY, FPR3, FGFR1, EIF2B1, AIDA, ARID4B, HIF1AN, FMNL1,
EIF1AX, ACAT1, ARID5B, C3, NFX1, GGTLC2, CLDN7, CALU, KHDC4, GLB1L, BHLHE40, FUT7, FKSG49, FCHSD2, SYPL1, CREBZF, USP6NL, TAPBP, SMNDC1, CD6, CPD, EDNRB, FGFR2, FLNB, FAM149B1,
CCND3, AQR, HLA-C, CTSD, GINS3, HOPX, CD163, KLHL21, ELAC1, BLMH, EXOC3, CCHCR1, CCT8, CDKN1C, CHTOP, FUBP3, ALX4, CACNB1, ARHGAP32, ARPC2, CYRIA, TRMT13, HAND2, CD84, MELK,
ARSB, EED, STAT5B, NREP, SMYD3, FCGBP, GTF3C2, AGRP, FUBP1, ERAP1, MNAT1, GALNS, GNAL, ANXA5, ADAMTSL3, GTF2E2, RASA1, PSMD2, MAP2K5, CANX, JMJD6, FBXO38, CSNK2A1, PHGDH, SQOR,
CLPX, CDHR1, TASOR2
